MYCN OE MOUSE GSE6077 CREEDSID GENE 40 UP
Mus musculus (genes given as human orthologs), ChEA3 benchmark signatures

Content: genes that go up after a single transcription factor is knocked out, knocked down or overexpressed (GEO study)

Genes (217):
RBBP7, SLC25A3, NDUFV2, RPL11, CKS1B, EIF3I, EIF3F, COX6B1, RPL27A, SNHG1, CCT5, SLC16A1, RPL7A, NUDT21, HSPA8, RAN, RPL10A, PRMT1, CNBP, RPLP1, RPSA, TCP1, RPLP2, RPS27L, PHGDH,
ATP5MC3, RPS15, ODC1, SNRPB, FBN2, RCC2, UQCRFS1, NPM1, GAS5, GSTA4, ATP5F1A, PGAM1, SMYD2, RPL23A, RPL4, RPL13, NME2, ALYREF, IGF2, CDK1, NOP10, RPS27A, EEF1G, RPL36, CCT6A,
ATP5F1B, RPL36AL, FSTL1, CLDN6, PABPC1, RPL35A, NSUN2, HSP90AA1, CYC1, ISYNA1, FDX1, RPL8, RPS9, EIF3D, CHCHD1, LSM4, RPL27, C1QBP, TUBA1B, TSPAN3, IMPDH2, RPS5, PSMA4, HDGF, RPL22,
CDK4, TKT, RPS26, ERH, DEK, MDH2, H19, RASL11B, RPL37A, RPL3, NDUFB8, LAD1, RACK1, CDKN1C, RPS20, TECR, CDH1, POLR2L, CCT2, ATP5PB, SNU13, NME1, SET, H2AZ1, NACA,
RPL36A, PTMA, ATP5MC1, ASS1, MYBBP1A, EIF3G, RPS12, NHP2, RPL24, RPS25, UQCRC2, SUMO2, YBX3, HSPE1, UQCR11, BEX1, H3-3A, AHCY, IPO5, TPI1, PGK1, BANF1, FAU, RPS10, MCM7,
RPS3, RPL34, HSPD1, ACAT1, HMGB2, RPL10, STMN1, IDH2, RPLP0, CKS2, RPL41, RPL6, RPL14, MRPL12, H2AX, RPL38, PEBP1, RPS11, GOT2, TRIM28, PTGR1, FOXA1, RPL22L1, RPL21, RBM3,
PTGES3, PHPT1, SNHG6, GAPDH, RPS15A, EIF4B, SNRPG, RPS18, RPL26, NOP56, RPL13A, RPS2, APEX1, CCND2, RPS8, RPL28, PAICS, COX7A2, ANP32B, PABPC4, PPIA, PARK7, EPCAM, NUCLEOLIN, MIF,
RPS24, RPS23, TST, NOP58, RPL18, NUTF2, RANBP1, RPL19, RPL35, LDHA, HMGB1, RPS17, PKM, TOMM20, RPS13, SRM, MAPK13, RPS21, CTPS1, HINT1, HSP90AB1, PCNA, ZBED5, FBL, RUVBL2,
RPS7, PLAC1, RPL12, SERBP1, HMGN1, EMG1, NAP1L1, EIF5A, HNRNPF, MTM1, MRPL23, NT5DC2, EEF1B2, SNRPE, SSRP1, SNRPD2, RPL7
